CPC003 PC3 24H-scriptaid-10.0
Homo sapiens, Enrichr library LINCS L1000 Chem Pert

Set type: genes differentially expressed after treatment with a drug or compound
Resource: https://clue.io/

Up-regulated or higher (139):
BMP15, HLA-DRA, CXCL5, LST1, STUM, ARID1A, COPS8, KIF18B, GRK6, GTF2E2, SRCAP, TMEM230, UBE2C, CDC14B, DR1, PIN1P1, CAMK2B, HTR3A, CD8B, ARHGAP28, PNP, OGFRL1, PROS1, TDRD3, KCTD14,
NUBP2, BRCA2, NCR3, MAP2K2, NRXN3, NOTCH1, NAXD, ENPP1, ADH5, ZNHIT2, CASP1, MSX1, GNAQ, TMEM97, OPRPN, MARF1, CDK13, ATXN10, CCDC86, GSC2, NOP14-AS1, AKR1B1, ATXN2L, ATP2B1, IPO13,
PATJ, ACRV1, PRY, MTMR7, CTSS, CDK10, CORO1A, ZNF783, ITGB4, SLC5A6, PIGF, DKK3, PPP6R1, COL6A3, NABP1, NFKB2, DNMT3L, H2AX, ZNF814, C1QB, APBB2, CACNG5, BIN3, L1CAM, ZNF813,
WASHC3, CA5BP1, ZNF816, APOOL, AP1S2, APMAP, ASPH, CMPK1, CACNA1D, NEU2, ZWINT, AP1S1, VCAM1, PPP2R5D, EPS8L1, FEZ2, CPNE3, MTF2, KAT7, BCL7B, GOLGA1, MPIG6B, ATP2C1, DST, ATP5MJ,
KDM6A, EPB41L1, GADD45A, ISYNA1, CCL18, CDKN2A, ANGEL2, TCP11L1, BCL7C, ADIPOR1, EXOG, CA12, EPOR, CCND1, TCF21, BEX4, AKR1C2, ACOX1, COPS7B, NBR1, KHDRBS3, CD4, DBH, C1QA, GHR,
NPM1, CD58, LHFPL6, XK, MEIS3P1, APOE, CHERP, UBOX5, SLC27A3, EDA, SEPTIN6, UGGT1, KCNJ13, MT1G

Down-regulated or lower (154):
MYL9, ATRX, ESRRG, KNG1, AKT3, TOX4, FBLN2, SLC25A46, CD52, ARHGAP25, PPAN, EHMT1, CEACAM5, EED, CLEC4M, ELF4, BCL2L10, H2AC16, HNRNPH2, GNAS, BUB1, DICER1, EFNA4, GTPBP4, KNL1,
NUP133, ANGEL2, CASP10, ACTN4, FAM13A, MYBL2, NUDT21, HTRA1, JMJD6, CNOT7, P2RY13, TSSK2, CD84, ACTR5, NIPSNAP1, ADCY1, PCM1, DCK, TRAPPC6A, DEGS1, BOP1, ATP6V0A4, ATP6V0B, CRYBB1, AASDHPPT,
HNRNPH3, FBLN1, GPATCH8, HOMER3, HCN2, HLA-DMA, DUSP4, S100A13, ADGRE3, VPS72, CDH10, SMAD3, AMD1, ATP2A3, ASMT, ALMS1, COA1, PHGDH, EIF1B, TMCO1, TUBB6, CCZ1, EPHB1, CALML3, CDKN1C,
KYAT3, FZD1, AP1M2, DTNB, CIRBP, ATP6V1D, CBX3, COMMD4, LINC01558, B3GALT1, HAMP, DDOST, OXCT1, ALG12, FHL1, COL10A1, SH3BP5, DYNC2LI1, PMS2P3, GFI1B, ALX3, ARID4B, GPR161, MVB12B, RUVBL1,
C2CD2, CD209, LINC01565, EIF3M, ACVR1, CCL18, CYP1A1, GLOD4, DAXX, BMP7, ACSBG1, GABRP, BABAM2, ASGR1, CASP3, CCHCR1, LYSET, EVI2B, UBE3B, DSCC1, CACNG2, MOG, PSME2, EYA2, FLJ11292,
NALF2, CNOT4, RFX5, HROB, EHBP1, ADD3, NOSIP, CENPE, BRD4, DBP, ADAT1, CCL5, TOP2A, AK2, DENR, DMAC2L, POLG2, CTAG2, UTP25, CACNB1, ALDH3B1, LYRM1, HDGFL3, CDV3, ILK,
GAPDH, BLCAP, KCNK15, ARL3
